Set: CPC006 HCC515 6H-dexamethasone-10.0
Species: Homo sapiens
Database: Enrichr library LINCS L1000 Chem Pert
Set type: genes differentially expressed after treatment with a drug or compound
Resource: https://clue.io/

Up-regulated or higher (79):
- ABHD2 (abhydrolase domain containing 2, acylglycerol lipase)
- ABI2 (abl interactor 2)
- ADAP1 (ArfGAP with dual PH domains 1)
- ADCY9 (adenylate cyclase 9)
- ADH5 (alcohol dehydrogenase 5 (class III), chi polypeptide)
- AMDHD2 (amidohydrolase domain containing 2)
- ANXA7 (annexin A7)
- AOX1 (aldehyde oxidase 1)
- APOBEC3A (apolipoprotein B mRNA editing enzyme catalytic subunit 3A)
- APOBEC3B (apolipoprotein B mRNA editing enzyme catalytic subunit 3B)
- APOE (apolipoprotein E)
- ARFIP1 (ARF interacting protein 1)
- ARID5B (AT-rich interaction domain 5B)
- ASB4 (ankyrin repeat and SOCS box containing 4)
- ATF4 (activating transcription factor 4)
- ATP6AP2 (ATPase H+ transporting accessory protein 2)
- AURKA (aurora kinase A)
- BCAP29 (B cell receptor associated protein 29)
- BCL6 (BCL6 transcription repressor)
- BTBD2 (BTB domain containing 2)
- BUB1 (BUB1 mitotic checkpoint serine/threonine kinase)
- C11orf71 (chromosome 11 open reading frame 71)
- CACNG4 (calcium voltage-gated channel auxiliary subunit gamma 4)
- CACNG5 (calcium voltage-gated channel auxiliary subunit gamma 5)
- CASP6 (caspase 6)
- CCDC25 (coiled-coil domain containing 25)
- CHCHD7 (coiled-coil-helix-coiled-coil-helix domain containing 7)
- CLDN18 (claudin 18)
- CLSTN3 (calsyntenin 3)
- COL19A1 (collagen type XIX alpha 1 chain)
- COPZ2 (coat protein complex I subunit zeta 2)
- CTSE (cathepsin E)
- CYP1A2 (cytochrome P450 family 1 subfamily A member 2)
- CYTH1 (cytohesin 1)
- DHTKD1 (dehydrogenase E1 and transketolase domain containing 1)
- DNAJA2 (DnaJ heat shock protein family (Hsp40) member A2)
- EDA (ectodysplasin A)
- EHD2 (EH domain containing 2)
- ELAVL4 (ELAV like RNA binding protein 4)
- EPS15 (epidermal growth factor receptor pathway substrate 15)
- ESR1 (estrogen receptor 1)
- FBXO21 (F-box protein 21)
- FRMPD1 (FERM and PDZ domain containing 1)
- GIT2 (GIT ArfGAP 2)
- GLP2R (glucagon like peptide 2 receptor)
- HBB (hemoglobin subunit beta)
- HBS1L (HBS1 like translational GTPase)
- HNF1A (HNF1 homeobox A)
- HNRNPH2 (heterogeneous nuclear ribonucleoprotein H2)
- HPCAL1 (hippocalcin like 1)
- HS3ST3A1 (heparan sulfate-glucosamine 3-sulfotransferase 3A1)
- IFNA2 (interferon alpha 2)
- IL16 (interleukin 16)
- KLHL35 (kelch like family member 35)
- LAP3 (leucine aminopeptidase 3)
- LGI1 (leucine rich glioma inactivated 1)
- MMP2 (matrix metallopeptidase 2)
- NPEPL1 (aminopeptidase like 1)
- NPHP4 (nephrocystin 4)
- PDGFA (platelet derived growth factor subunit A)
- PEX11A (peroxisomal biogenesis factor 11 alpha)
- PRCP (prolylcarboxypeptidase)
- REEP4 (receptor accessory protein 4)
- RIPOR1 (RHO family interacting cell polarization regulator 1)
- RPA1 (replication protein A1)
- RPAIN (RPA interacting protein)
- RREB1 (ras responsive element binding protein 1)
- SMNDC1 (survival motor neuron domain containing 1)
- SMYD3 (SET and MYND domain containing 3)
- SPATA6 (spermatogenesis associated 6)
- TAF4 (TATA-box binding protein associated factor 4)
- TRIM13 (tripartite motif containing 13)
- TRPM3 (transient receptor potential cation channel subfamily M member 3)
- WIPF2 (WAS/WASL interacting protein family member 2)
- WNT7A (Wnt family member 7A)
- WSB2 (WD repeat and SOCS box containing 2)
- XIST (X inactive specific transcript)
- ZBTB3 (zinc finger and BTB domain containing 3)
- ZNF10 (zinc finger protein 10)

Down-regulated or lower (56):
NOX4, CREM, ATP2C1, ARL2BP, HBB, AKIRIN2-AS1, BRD4, BTN2A2, TFAP2A, ATP6V1C1, COX7A2, RMC1, DTX2, AKR1B1, COX7B, LYRM1, ADAMTS7, BCLAF1, ERLIN1, CAT, SMC1A, F11R, BRS3, ABHD6, KCNAB1,
ARHGAP35, CALU, BHLHE40, XBP1, HAX1, ATAD2, SPAG7, ALDH3A2, ATXN2L, MYO10, HNRNPAB, XPNPEP2, NPR2, ALX3, ABCA5, APOE, CASZ1, SH3BP5, CARMIL1, AKR1A1, ACSBG1, GFAP, DPT, CLN8, HDC,
ACOX1, EHD3, SYK, GOLGA2, RAC2, FDFT1
